# AEBP1

Organism: Homo sapiens
Source: CM4AI KOLF21J CRISPRi Gene Perturbation Atlas, Harmonizome

Up-regulated genes (213):
ACP1, ACTB, ADAM18, ADIPOQ, ADRB1, AGR3, ALDH3B1, ALOX5AP, AMIGO1, ANKRD61, ANKRD63, APOF, AQP4, ARHGAP40, ARR3, ASB11, ASIC4, ATP6V0A4, B3GNT6, BBOF1, BLM, BTG4, C11orf16, C11orf87, C1GALT1C1L,
C1QTNF8, C1QTNF9, C8orf89, C8orf90, C9, CALML6, CBLN3, CCDC83, CD274, CD59, CDC42SE1, CDH19, CELA1, CES3, CHADL, CLDN16, CLRN2, COX7A1, COX7B2, CSAG1, CST11, CTSF, CYP2C19, DCBLD1, DEFB134,
DHODH, DPRX, DR1, DRC7, DUSP29, DYTN, ENTPD8, ERICH6B, ERMN, ERVV-1, F5, FAM43B, FGF7, FITM1, FOXA2, FOXD2, FOXD4L3, GAD1, GATA2, GATA4, GATA5, GC, GFRA3, GH1, GJA3,
GJA5, GJD2, GNG5B, GPR151, GRIN3B, GRM2, GSC, GSC2, GSTT4, H4C12, HNF1A, HRH1, HTR1B, HUS1B, IL37, IL9, ISL1, KIAA1210, KIAA1614, KIAA1958, KLLN, LCT, LHX1, LMX1A, LRRC25,
LRRC73, LRRD1, LY6G6C, MC5R, MFAP5, MMP12, MORC1, MS4A4E, MYLK2, MYO16, MYOM3, NCAPD2, NEU4, NKIRAS1, NKX2-6, NOTUM, NPDC1, NPIPA9, NPR2, NPY2R, NR2F2, NTRK2, NUTM2F, NXPE1, ODAPH,
OLIG1, OLIG2, OR4E2, OR51A7, OR7D4, ORM1, OSR2, OTOP3, P2RY6, PARS2, PCARE, PCDH12, PDC, PDP2, PES1, PIWIL3, PLA2G2C, PLCB4, PLCXD2, PLXNB3, PM20D1, PROP1, PRPF39, PRR18, PRR4,
PRTN3, PTP4A1, PYHIN1, RAX, RBBP8NL, RFPL3, RHNO1, RNASE9, S100A1, S100Z, SCNN1G, SIGLEC1, SIGLEC9, SLC15A4, SLC22A7, SLC46A2, SLC52A1, SLC9A2, SLFN14, SMIM35, SMIM45, SNAPC5, SOX30, SPACA7, SPATA31C1,
SPDYE11, SRPK3, SSTR1, ST18, STXBP4, SULT1A2, SVBP, TAB1, TAGAP, TAS2R43, TBATA, TBX18, TBX21, TCAP, TCP11, TMA7B, TMEM130, TMEM147, TMEM151A, TMEM190, TPD52L2, TRMT10C, TSPYL6, TTLL10, USP13,
VCF1, VIT, WDFY4, WDPCP, WFDC13, WWOX, ZCCHC12, ZNF467, ZNF492, ZNF573, ZNF831, ZP2, ZSWIM3
